Organism: Homo sapiens
Source: Enrichr library LINCS L1000 Chem Pert
Set type: genes differentially expressed after treatment with a drug or compound
Resource: https://clue.io/

Up-regulated or higher (34):
TMEM258, IGHM, PKP3, AFF1, IGFBP1, ARID1A, ANKRD12, SMC1A, AGPAT2, BNIP3L, PTPN21, RASGRF1, ODR4, GFAP, CLN3, CCND2, DICER1, ALDOB, DDX19A, ZNF586, CAPRIN1, UBE2C, PTK2B, DCUN1D4, ERGIC3,
CLEC16A, CD81, DSP, DLEC1, IFI44L, SLC27A3, HSP90B1, AGRN, EP300

Down-regulated or lower (18):
APPBP2, ASAP2, ASS1, ATG12, BAMBI, BECN1, BIN3, C2CD2, CD164, CHN2, CTNNA1, CTNND1, DAG1, GRIN1, ITCH, PAFAH1B3, PIK3R3, SYNRG

Gene list: CPC010 A375 6H-8-{[2-oxo-2-(1-pyrrolidinyl)ethyl]thio}quinoline-10.0
